Experiment: ESR1 KD HUMAN GSE27473 CREEDSID GENE 480 DOWN
Species: Homo sapiens
Database: ChEA3 benchmark signatures
Content: genes that go down after a single transcription factor is knocked out, knocked down or overexpressed (GEO study)

Genes (278):
MACROH2A2 SULF2 STARD10 ID2 GRB14 NAP1L2 PIK3C2B PLPP6 SACK1B DLX3 KCNK6 MSMB TSTD1 SNX10 SLC16A6 NHERF1 MLPH SACK1H SPATA17 PCDHA1 TSPAN13 LY6E KLHL13 MAL2 FREM2
TOB1 CLIC3 TRIM37 OLFM1 ABCG1 TFF3 MB RPRM BLNK MUC1 SPINT1 SLC2A10 EPN3 FHDC1 UPK2 NECAB1 CCDC170 ENPP5 MEIS3P1 SYTL1 MTARC1 SLC24A3 INHBB EPPK1 BOLA1
MATN2 PPP1R3D SIDT1 CGN TFF1 MAGEH1 HENMT1 KCNK2 LY6G5C TPTE ROGDI GPR160 RNF43 WASIR1 ERMP1 PRR5-ARHGAP8 APOD ATP2A3 FAM110C GPR27 VAV3 TUBD1 GPNMB SUSD4 IRX4
ESRP2 FOCAD SGCG TPD52L1 CRIP2 UPK3B MAFB KDF1 NPDC1 TSPYL5 LAD1 PCP4 PCDHB14 GCHFR CRISP3 AGR2 NUP210L FBP1 ANXA9 BRINP2 ID2B MPPED2 ABAT GDPD3 MDK
EPCAM LXN LYPD3 LRG1 PBX1 CYP2J2 ABCA12 PXDN TCHH ZG16B LINC00052 DHRS2 RET HS6ST2 CEACAM6 SELENBP1 IDH2 TMEM150C PCDHB16 CXXC5 ATP8B1 CDC42EP5 ZNF512B ZNF43 H2BC21
SLC27A6 HOXA5 PPL G6PD BCAS3 GATA3 DOK7 MARVELD2 SLC27A2 PIK3R3 VASN RAB17 HPDL CDH3 H19 CYP4F11 EGR3 PIR GPC4 CBFA2T3 ELOVL4 SYTL2 JUP YBX2 IGSF5
CD24 CTNND2 KCNJ3 GFRA1 TRIM59 S100P SYNGR3 MALRD1 CLDN7 PTPN6 ZNF165 TMEM45B HSPA1A SYT17 MYO5C PCDHB5 BMP7 CDH1 SEMA3C RAB25 TYW2 GRTP1 TMEM191A MSX2 DENND2D
CIART BRINP3 EYA2 ELF3 LNCAROD TC2N TBX2 ZBTB42 FOXA1 SLC16A14 ASS1 MARVELD3 GRHL2 CNNM4 SLITRK6 IRX2 PREX1 PCDH8 GALNT12 IGFBP2 PRR15L CXCL16 GRHL1 TMEM125 H2AC8
PRRT3 COBL MAP7 TP53TG1 SPTSSB PCDHGA4 ZNF630 SLC6A14 SYTL5 FLRT3 PDGFRL EMB TYRP1 UGDH SULT2B1 FOXD1 ALDH3B2 NRCAM NPNT TRAPPC6A TJP3 ABCG2 SYNE4 RAB39B CRIP1
ESRP1 B3GALNT1 NETO2 ZFP3 H2BC8 CKMT1A PCDH10 HOOK1 KBTBD7 PLCB4 LONRF2 RHOD OSR2 GOLT1A SPESP1 RAB15 FXYD3 RERG SHROOM2 GATA3-AS1 LINC00992 ST6GALNAC2 LURAP1L BATF EML1
PLAGL1 TMC4 LLGL2 ATP9A ALOX15 GHR LDOC1 S100A14 SYT1 CLDN3 ADAMTS19 BAMBI PRSS8 BSPRY ASCL2 AR DEGS2 ACOT4 QPRT PKIB CRABP2 MGMT PYCARD CSTA CDS1
ATOSA DDR1 CBS
